Gene list: SCAPER
Species: Homo sapiens
Database: Harmonizome dataset CM4AI KOLF21J CRISPRi Gene Perturbation Atlas
Description: S-phase cyclin A-associated protein in the ER.  (NCBI Entrez Gene Database, 49855)
Set type: gene perturbation
Association: gene-gene perturbation associations by differential expression of gene A following perturbation of gene B
Measurement: gene expression by RNA-seq

Increased expression (248):
RASL10A PEAR1 OR10A2 ADTRP CXorf65 UCP1 KCNJ5 PDE7B PAX3 LRG1 SLC30A2 DDN UNC13C DGAT2L6 FGF21 DNAJC5B SLC6A1 CHRND RXFP2 SLC16A11 NANOS2 AKR1C4 FOXA2 WNT3A TNFSF10
TRAT1 PTGFR ETV2 MYL4 ITIH2 LVRN ABCA4 PRDM8 GPAT2 KIAA1755 IL23R PODN CAPS ATOH8 BFSP2 TPSD1 ZNF556 LRRC10B UBA7 TTLL2 PRSS36 TMEM121 SPINK14 WWC1 OR51T1
NR2F2 COXFA4L2 STING1 SEPTIN14 SLC7A13 ROPN1L ALX4 SPIC SPATA31C2 FIMP1 APOBEC3H TMEM276-ZFTRAF1 CFAP157 CBY2 GARIN6 LY6S DPEP2NB FAM240A PPIAP39 KIF1C-AS1 CSP2 MYMK CFAP276 SEPTIN12 TMEM225B
TBX10 GATA1 KL TEX101 RHOXF2 NKX2-6 SLFN14 FPR1 FAM3D TBX21 GPR6 CFHR4 FAM90A26 ERVFRD-1 OLAH MSX1 NDP LTK PRG4 NPIPB7 SAMD15 OOSP1 S100P GJD4 PRR4
CXCL16 ENPP6 KLF9 NGB MS4A1 CAGE1 IL13 RORC IL19 ZMYND12 IL12A CHI3L2 DHH EGR3 CALML6 AGR3 ACSM1 TBX1 ACSM5 TG MORC1 EVPLL CXCR6 CALHM1 HHATL
HPX TREH UBQLNL EHF CEBPA MAMLD1 AKR1B10 ALDH3B2 KCNK4 CCDC152 MAB21L2 ODAM MAB21L1 RSPH10B AMH CARD9 SCNN1D FKBP1C PLA2G5 TGM5 TTC22 PADI1 ZPLD1 SSX3 NKPD1
SLC18A1 ASCL5 MB DKK2 GOLGA8Q CFB CFI NEUROD1 ITGAD ADAP1 LMX1A SLCO1C1 FCRLB NUTM2F ADGRF4 VAV1 PPEF2 POTEI NCR3 RBBP8NL AQP1 EFCC1 LHB CLCNKA FOXP3
PTCRA THEM4 DNAAF8 GLIPR1 LEKR1 SHC2 HYAL1 ADIRF ADAM33 MORC3 SLITRK3 FOXK2 CYRIB CDC42 ABCC1 DDX59 BIVM ANKRD6 MDN1 HGF AQP4 UGT1A8 OVGP1 DNAH2 BTBD1
PRRX2 B4GALT5 CIART RILP SDC3 CDKL5 AGBL3 IST1 TMPRSS11D BNIP1 MFSD1 HLA-G MAP2K4 UPK3B GABRR1 SERPINA5 RRH SLC37A2 NFATC1 RPA1 CPQ MGAT1 SLFN5 RGS20 RNF130
DPY19L3 ENTPD6 SMOC1 NIPSNAP2 RPL28 HAPLN1 SON TAP1 STYX MTRFR MCU PRKG1 PHKG1 RECQL5 ACADSB POLG2 ATP1A1 SLC43A1 DNAJC5 VAPB SNTB2 MYCBP2 LIFR

Decreased expression (121):
- ADH1A (alcohol dehydrogenase 1A (class I), alpha polypeptide)
- SIX1 (SIX homeobox 1)
- ANGPTL7 (angiopoietin like 7)
- PPP1R3C (protein phosphatase 1 regulatory subunit 3C)
- ANKRD2 (ankyrin repeat domain 2)
- KCNJ10 (potassium inwardly rectifying channel subfamily J member 10)
- XCL1 (X-C motif chemokine ligand 1)
- CCDC13 (coiled-coil domain containing 13)
- PSORS1C2 (psoriasis susceptibility 1 candidate 2)
- GNG8 (G protein subunit gamma 8)
- SCIN (scinderin)
- RNASEL (ribonuclease L)
- MYBPC1 (myosin binding protein C1)
- TNK1 (tyrosine kinase non receptor 1)
- TDRD9 (tudor domain containing 9)
- SPNS2 (SPNS lysolipid transporter 2, sphingosine-1-phosphate)
- PRELP (proline and arginine rich end leucine rich repeat protein)
- MUC20 (mucin 20, cell surface associated)
- RASSF9 (Ras association domain family member 9)
- CHRNB2 (cholinergic receptor nicotinic beta 2 subunit)
- PLA2G10 (phospholipase A2 group X)
- LRRN4CL (LRRN4 C-terminal like)
- HTR3E (5-hydroxytryptamine receptor 3E)
- IMPG2 (interphotoreceptor matrix proteoglycan 2)
- LDLRAD2 (low density lipoprotein receptor class A domain containing 2)
- MUC16 (mucin 16, cell surface associated)
- SERPINB3 (serpin family B member 3)
- TAF7L (TATA-box binding protein associated factor 7 like)
- SV2C (synaptic vesicle glycoprotein 2C)
- MXRA5 (matrix remodeling associated 5)
- DUSP8 (dual specificity phosphatase 8)
- TMPRSS4 (transmembrane serine protease 4)
- AHNAK2 (AHNAK nucleoprotein 2)
- FGR (FGR proto-oncogene, Src family tyrosine kinase)
- ITGA10 (integrin subunit alpha 10)
- SPI1 (Spi-1 proto-oncogene)
- LGR6 (leucine rich repeat containing G protein-coupled receptor 6)
- DHDH (dihydrodiol dehydrogenase)
- SLC25A20 (solute carrier family 25 member 20)
- NTN4 (netrin 4)
- SNCB (synuclein beta)
- PYGM (glycogen phosphorylase, muscle associated)
- GNPDA2 (glucosamine-6-phosphate deaminase 2)
- CHST6 (carbohydrate sulfotransferase 6)
- ARL8B (ARF like GTPase 8B)
- C21orf91 (chromosome 21 open reading frame 91)
- AP4S1 (adaptor related protein complex 4 subunit sigma 1)
- SRF (serum response factor)
- NPIPA5 (nuclear pore complex interacting protein family member A5)
- HS3ST1 (heparan sulfate-glucosamine 3-sulfotransferase 1)
- EFNA2 (ephrin A2)
- MKRN1 (makorin ring finger protein 1)
- DNAJC11 (DnaJ heat shock protein family (Hsp40) member C11)
- XPC (XPC complex subunit, DNA damage recognition and repair factor)
- GRM7 (glutamate metabotropic receptor 7)
- PRRT1 (proline rich transmembrane protein 1)
- CNNM4 (cyclin and CBS domain divalent metal cation transport mediator 4)
- PCDHGA8 (protocadherin gamma subfamily A, 8)
- TMEM81 (transmembrane protein 81)
- CAMSAP3 (calmodulin regulated spectrin associated protein family member 3)
- COX18 (cytochrome c oxidase assembly factor COX18)
- DRP2 (dystrophin related protein 2)
- CDH9 (cadherin 9)
- SEPHS1 (selenophosphate synthetase 1)
- TPRG1L (tumor protein p63 regulated 1 like)
- SMC1A (structural maintenance of chromosomes 1A)
- BAIAP2 (BAR/IMD domain containing adaptor protein 2)
- FBXL13 (F-box and leucine rich repeat protein 13)
- MRFAP1 (Morf4 family associated protein 1)
- ZNF18 (zinc finger protein 18)
- ATG9A (autophagy related 9A)
- PITPNB (phosphatidylinositol transfer protein beta)
- GDF3 (growth differentiation factor 3)
- TIMM29 (translocase of inner mitochondrial membrane 29)
- EGR1 (early growth response 1)
- SLC5A11 (solute carrier family 5 member 11)
- KIAA2012 (KIAA2012)
- ZNF43 (zinc finger protein 43)
- MPPED1 (metallophosphoesterase domain containing 1)
- TTLL10 (tubulin tyrosine ligase like 10)
- BTN3A3 (butyrophilin subfamily 3 member A3)
- PRAM1 (PML-RARA regulated adaptor molecule 1)
- CLDN18 (claudin 18)
- ATP6V0A4 (ATPase H+ transporting V0 subunit a4)
- SCAPER (S-phase cyclin A associated protein in the ER)
- TRIP12 (thyroid hormone receptor interactor 12)
- PIN4 (peptidylprolyl cis/trans isomerase, NIMA-interacting 4)
- DAB2IP (DAB2 interacting protein)
- SLIT1 (slit guidance ligand 1)
- FBXW2 (F-box and WD repeat domain containing 2)
- USP14 (ubiquitin specific peptidase 14)
- HEATR5B (HEAT repeat containing 5B)
- ENOSF1 (enolase superfamily member 1)
- MLLT3 (MLLT3 super elongation complex subunit)
- MAD2L1BP (MAD2L1 binding protein)
- POFUT2 (protein O-fucosyltransferase 2)
- P4HTM (prolyl 4-hydroxylase, transmembrane)
- PATZ1 (POZ/BTB and AT hook containing zinc finger 1)
- ZNF891 (zinc finger protein 891)
- RASL11A (RAS like family 11 member A)
- UBXN2B (UBX domain protein 2B)
- TIAL1 (TIA1 cytotoxic granule associated RNA binding protein like 1)
- SYCP2L (synaptonemal complex protein 2 like)
- LHFPL3 (LHFPL tetraspan subfamily member 3)
- SLC31A1 (solute carrier family 31 member 1)
- TOMM70 (translocase of outer mitochondrial membrane 70)
- IRF2BP2 (interferon regulatory factor 2 binding protein 2)
- PLA2G15 (phospholipase A2 group XV)
- NIPAL3 (NIPA like domain containing 3)
- DDT (D-dopachrome tautomerase)
- MAN2A2 (mannosidase alpha class 2A member 2)
- NCR3LG1 (natural killer cell cytotoxicity receptor 3 ligand 1)
- IER3 (immediate early response 3)
- HAUS5 (HAUS augmin like complex subunit 5)
- IL17RE (interleukin 17 receptor E)
- ZKSCAN7 (zinc finger with KRAB and SCAN domains 7)
- ZNRF3 (zinc and ring finger 3)
- CPNE2 (copine 2)
- ADAMTS5 (ADAM metallopeptidase with thrombospondin type 1 motif 5)
- MRPL50 (mitochondrial ribosomal protein L50)
- AKAP7 (A-kinase anchoring protein 7)
